Transporters essential properties ion immunometabolism, PMC6977534 (Table2)
Homo sapiens, Enrichr library Table Mining of CRISPR Studies

Study: PMC6977534
Set type: hits from tables of published CRISPR screens

Genes (11):
SLC4A7, SLC15A4, SLC41A2, SLC39A7, SLC22A5, SLC30A8, SLC15A2, SLC39A10, SLC11A1, SLC41A1, SLCO2A1
